Organism: Homo sapiens
Source: Enrichr library LINCS L1000 Chem Pert
Set type: genes differentially expressed after treatment with a drug or compound
Resource: https://clue.io/

Up-regulated or higher (84):
ABHD2 ACAA2 ACOX3 ADAP1 ADCY9 ADCYAP1 ADH5 ADRA2A ADRA2B ALDH6A1 ANP32A APOBEC3A APOBEC3B APOE ARFIP1 ARID5B ARL4A ARPC2 ARTN ASB4 ATG9A ATP6V1E1 AURKA B3GALT2 BRF2
BUB1 C11orf71 CAPZA2 CASP6 CCDC144A CCDC59 CCHCR1 CD6 CGREF1 CHCHD7 CORO1A CREB3L1 CUL5 CYP1A2 DCAF6 DENR DPH2 DPM2 EDA EHD2 EIF3A EPS15 ERG ERG28 ESR1
FMO2 FOSL1 FRMPD1 FRZB G6PC2 GHRHR GNAI3 H3C3 HEBP1 HLTF HNF4A HNRNPH2 IL21R LAP3 LGI1 NGB NPHP4 PIGV PIP4K2C PLS1 POLR2E PPP2R3C PRCP SIRT3 SORBS3
SOX11 SYNE2 TIPARP TRIM13 UBE3C USP14 ZC3H7B ZNF451 ZNF586

Down-regulated or lower (81):
- ATP6V0C (ATPase H+ transporting V0 subunit c)
- ANKRA2 (ankyrin repeat family A member 2)
- FAM215A (family with sequence similarity 215 member A)
- NALF2 (NALCN channel auxiliary factor 2)
- PPP2R5D (protein phosphatase 2 regulatory subunit B'delta)
- NR3C1 (nuclear receptor subfamily 3 group C member 1)
- NPC1 (NPC intracellular cholesterol transporter 1)
- GABRA4 (gamma-aminobutyric acid type A receptor subunit alpha4)
- CDKN2D (cyclin dependent kinase inhibitor 2D)
- AKR1A1 (aldo-keto reductase family 1 member A1)
- CD55 (CD55 molecule (Cromer blood group))
- GAPDH (glyceraldehyde-3-phosphate dehydrogenase)
- PPIC (peptidylprolyl isomerase C)
- DENND3 (DENN domain containing 3)
- ANGPT2 (angiopoietin 2)
- ARL3 (ARF like GTPase 3)
- KRT31 (keratin 31)
- ATP8A2 (ATPase phospholipid transporting 8A2)
- PROS1 (protein S)
- BOP1 (BOP1 ribosomal biogenesis factor)
- KCNA6 (potassium voltage-gated channel subfamily A member 6)
- DPY19L2P2 (DPY19L2 pseudogene 2)
- MVB12B (multivesicular body subunit 12B)
- MARS1 (methionyl-tRNA synthetase 1)
- ADAM22 (ADAM metallopeptidase domain 22)
- AGPAT4 (1-acylglycerol-3-phosphate O-acyltransferase 4)
- RAC2 (Rac family small GTPase 2)
- EFCAB11 (EF-hand calcium binding domain 11)
- EPAS1 (endothelial PAS domain protein 1)
- IL27RA (interleukin 27 receptor subunit alpha)
- ZFAND5 (zinc finger AN1-type containing 5)
- NMT1 (N-myristoyltransferase 1)
- CFLAR (CASP8 and FADD like apoptosis regulator)
- SH3BP5 (SH3 domain binding protein 5)
- CMAS (cytidine monophosphate N-acetylneuraminic acid synthetase)
- ALX3 (ALX homeobox 3)
- DDX27 (DEAD-box helicase 27)
- ATXN2L (ataxin 2 like)
- CD24 (CD24 molecule)
- CASP10 (caspase 10)
- HDC (histidine decarboxylase)
- ATP2A3 (ATPase sarcoplasmic/endoplasmic reticulum Ca2+ transporting 3)
- RB1 (RB transcriptional corepressor 1)
- ZNF10 (zinc finger protein 10)
- ABCA5 (ATP binding cassette subfamily A member 5)
- ATAD2 (ATPase family AAA domain containing 2)
- GYS1 (glycogen synthase 1)
- STX1A (syntaxin 1A)
- SNHG20 (small nucleolar RNA host gene 20)
- CD53 (CD53 molecule)
- DNTTIP2 (deoxynucleotidyltransferase terminal interacting protein 2)
- CYP3A43 (cytochrome P450 family 3 subfamily A member 43)
- XBP1 (X-box binding protein 1)
- EIF4B (eukaryotic translation initiation factor 4B)
- BCAT1 (branched chain amino acid transaminase 1)
- IQCH (IQ motif containing H)
- AAK1 (AP2 associated kinase 1)
- BRD3OS (BRD3 opposite strand)
- PPID (peptidylprolyl isomerase D)
- TM4SF1 (transmembrane 4 L six family member 1)
- PRPF18 (pre-mRNA processing factor 18)
- AGGF1 (angiogenic factor with G-patch and FHA domains 1)
- FDFT1 (farnesyl-diphosphate farnesyltransferase 1)
- EPHB1 (EPH receptor B1)
- LAMB4 (laminin subunit beta 4)
- APOA1 (apolipoprotein A1)
- GYG2 (glycogenin 2)
- PPIB (peptidylprolyl isomerase B)
- ARHGAP35 (Rho GTPase activating protein 35)
- AQP1 (aquaporin 1 (Colton blood group))
- CARMIL1 (capping protein regulator and myosin 1 linker 1)
- BICD2 (BICD cargo adaptor 2)
- HHLA1 (HHLA1 neighbor of OC90)
- AKT1 (AKT serine/threonine kinase 1)
- LAGE3 (L antigen family member 3)
- GPRASP3 (G protein-coupled receptor associated sorting protein family member 3)
- ALDOB (aldolase, fructose-bisphosphate B)
- ABCA6 (ATP binding cassette subfamily A member 6)
- NPR2 (natriuretic peptide receptor 2)
- PTPN13 (protein tyrosine phosphatase non-receptor type 13)
- GM2A (ganglioside GM2 activator)

Set: CPC016 A549 24H-flumethasone-10.0
